RPEL1
Homo sapiens, CM4AI KOLF21J CRISPRi Gene Perturbation Atlas, Harmonizome

Up-regulated genes (188):
OTUD6A, ANKRD33, ITGAD, GBA3, CLDN5, CLEC4D, MUC20, SLC6A2, SPEM1, MUC22, TAS2R43, SIGLEC15, PCDHB10, PCDHB1, TEX13B, C14orf132, MINAR2, CPLX1, MOV10L1, ACTR3C, CAV1, WFDC9, COX7A1, SEMA3A, IL1R1,
ARL5C, CRYGN, RGPD3, VN1R2, MMP15, EPGN, CTXN2, HMGCS2, GALNT17, CASP4, SLC34A2, AP1M1, OR10A2, EPO, CRYBA1, SLCO2B1, SCNN1B, DHRS9, TNFSF10, KCNG4, MYLK3, GARIN4, EDAR, INPP5A, GCM2,
ASCL1, ANOS1, COPZ2, C15orf62, DPF1, HAS1, TLDC2, ANKRD40CL, SAP30L, OR2AJ1, FAM180A, CX3CL1, ADAM18, CLRN1, C19orf38, IFRD2, BMP8B, DNASE2B, IL27RA, SAXO3, TTC16, EPHB3, TMIGD1, CIROP, TMC2,
CFP, MAS1, PAGE4, CYYR1, AKR1D1, LRRC31, TUBB8, PTGDR2, CARD16, PI4KA, IL5, SERPINB4, NHLRC4, OXER1, TMEM151A, CHCT1, TMPRSS5, STX11, SIX3, CARNS1, PTGER4, NDUFB6, CHRDL2, MILR1, KCNE1,
LILRA6, TMSB10, IRX1, QRFPR, RPA4, SNTN, TTC24, DNASE1L2, PRKCE, C3orf80, PMCH, KRT86, CNKSR3, TRIM69, RAX, PHF24, DMRTC1, GOLGA6B, VANGL1, OSR2, PTGFR, ANKRD55, GALNT18, GPR55, ACVR1,
CREG2, ARID3A, GPR26, CCNI2, KCNK3, ACACA, LRCH1, SLC30A2, SPDEF, SHPRH, NFASC, MS4A2, USH1G, MED15, CASR, PHGR1, GCAT, OR10A4, TNFRSF19, ANAPC11, ZPLD1, SERPINA10, KREMEN1, GATA5, SERPINE1,
H2BC3, ATP2B3, CLEC4G, CTCF, IFITM10, GNAT3, SMIM22, P2RX2, PHACTR1, C8orf74, VXN, PTGS1, LARGE1, TCN1, PCSK2, HSPB6, ARL1, GAD1, CRB1, SH3TC2, STPG3, IRF8, HHATL, SOX1, PRR22,
MSANTD1, CMTM6, MRPS21, DYNAP, INSL6, STARD6, GNGT2, SYCP2, GPR150, PLB1, RBM20, ARHGAP40, FOSB
